Gene list: CPC017 ASC 24H-BRD-K23478508 (digoxin)-10.0
Species: Homo sapiens
Database: Enrichr library LINCS L1000 Chem Pert
Set type: genes differentially expressed after treatment with a drug or compound
Resource: https://clue.io/

Up-regulated or higher (173):
A2M, A4GALT, ABHD2, ACRV1, ACTB, ADAM22, ADAMTS7, ADCYAP1, ADRA1A, ANGPTL2, ANKRD17, ANKRD36BP2, ANP32A, ANXA4, APEH, APOA1, APOO, AQP1, ARG2, ARHGAP28, ARHGAP6, ARHGDIA, ASB4, ATG12, ATP2A3,
ATP5F1D, ATP6V1E1, B3GALNT1, BAG4, BBX, BMP15, BRD3OS, BTN2A2, CA5BP1, CACNA1D, CACNA2D3, CASP4, CASP8, CAV1, CBX3, CCDC59, CCDC6, CCL25, CCNC, CCND2, CD83, CD93, CDK4, CDKN2A, CEACAM1,
CEP104, CES3, CFH, CGGBP1, CHAF1A, CHML, CHTOP, CNTNAP2, COA1, COL6A3, CPB2, CRKL, CSNK1A1, CSNK2A1, CTBP1, DBI, DCN, DDB1, DDX28, DDX4, DENND6B, DHX40, DKK3, DNAAF2, DNAJC24,
DPM2, DTL, DTNA, DUSP3, DYSF, EED, ELAC2, ELF5, ENTREP3, ERAP1, ERBB3, EVL, EYA1, FAM234B, FBXL14, FBXW10B, FGF6, FOXF1, FXYD3, GARRE1, GMCL1, GOLGA1, GPR22, GRIK1, GRK3,
GSTM1, GUCY1B1, GYS1, H2BC4, HAVCR1, HCG4B, HCRT, HEMK1, HNF4G, HNRNPH2, HTATSF1, IL16, ITCH, ITGA2B, ITGB1, ITGB5, KAT6A, KDM4B, KERA, KIF5C, KLHL26, KRIT1, L1CAM, LIMCH1, LMCD1,
LOC220594, LSM14A, LSR, MAP3K7, MATR3, MBNL1, MPIG6B, MYL9, MYO1F, NALF2, NFE2L2, NPAS2, NR0B1, NR0B2, NTRK2, NUP93, OGFOD3, P4HTM, PAK1, PNLIPRP2, PNP, POLE2, PRNP, PSIP1, PTK2B,
RAD50, RBMS1, RNH1, SERPINA6, SGCB, SLC30A3, SMARCC1, SMC1A, STUB1, TAF1A, TICAM1, TIMM17B, TIMP2, TMCC1, TMEM97, TNFAIP8, TNPO2, TRAM2, TXNL4B, UBQLN2, VWA7, WASHC3, ZKSCAN5

Down-regulated or lower (204):
JMJD7, APOD, HDLBP, ELF2, TERF1, CYLD, ASAP3, DCAF6, GNB1, CORO1A, RADX, CEACAM6, EEF1A1, CCL5, DYNC2LI1, CALM3, NSMCE4A, ACKR1, DIDO1, ABCA2, DIO3, AP3D1, EPS15L1, ATP2C1, ASGR2,
GDPD5, DDX47, IL22RA1, TMEM258, CALM1, EIF1, TCAF1, HFE, DRD2, DST, CREB1, MOG, GART, AP4E1, FXR2, KCNH6, CSF2RA, FZD9, BIRC3, ARHGAP33, PPFIBP2, GJA4, HMGCS1, CEP43, CD81,
RAB27A, APOC4, CR2, CFAP410, NAV2, HSD17B12, SNHG20, ATP2A3, HMOX2, LYRM1, CREM, EPRS1, ADAMTS6, DDX17, FLAD1, CXCR6, IGFBP1, CDKL3, PPIA, CCDC144A, ATRAID, DCC, HBS1L, MISP, CANT1,
FRMPD4, THAP11, GPATCH8, CCL18, CRYGB, IFT122, SPP1, ALAS1, CDC5L, VEGFB, CSNK2A1, CASP2, GRIN2D, CCNL2, ELAVL4, CRYBB1, ATP2B2, IGF2R, GABPB1-IT1, CCHCR1, B3GALT1, CMAS, CRYGA, ANGEL2, DTX2,
KIT, H2BC8, DMAC2L, CLDN18, SRC, ALDH4A1, BRCA2, PAK4, ATXN10, BOLA1, CUL3, ECHDC2, ASH1L, CEBPA, DBP, USP22, ADI1, PLS1, TSC22D3, HBQ1, CYP2E1, TATDN2, ALDH8A1, KDSR, ID4,
CHRNG, CEACAM5, CD3E, NUP133, PACSIN3, PRDM14, CLEC7A, RASGRP2, DCAF7, CASQ2, ADH5, EFCAB14, DICER1, PECR, BHLHE40, DDR1, HS3ST3A1, ACSL5, CRYGC, HESX1, DIAPH1, EIF3M, IFRD2, EIF5A, CNGB1,
CDC14B, NSG2, LILRA5, AKAP10, ATP8B2, ACSBG1, GGA1, OXSM, BBC3, GRN, CYP2A7P1, ARHGAP15, STXBP2, EMP1, SKIC8, C19orf53, HBB, ABO, TLR4, DUSP22, AUTS2, ZDHHC6, MVB12B, GMDS, CDK1,
TOP2A, EML3, ZNF410, CSPG4, IL6ST, GHR, EHMT1, ATP7A, CAPN9, APRT, FASTKD2, AKR1C1, CENPC, CSTF1, GLOD4, DNAJC22, ATRX, WIPI1, CYP2W1, GMNN, HSP90AA1, EVA1B, GALNT10, C14orf93, ASF1A,
EHF, SLC75A1, FIS1, POLG2
